CPC008 MCF7 6H-wortmannin-10.0
Homo sapiens, Enrichr library LINCS L1000 Chem Pert

Set type: genes differentially expressed after treatment with a drug or compound
Resource: https://clue.io/

Up-regulated or higher (66):
CCNA1 PTPRC PRCP CRISP1 CALCRL CFH GHR AKR1C2 BAIAP2 ADAR AMZ2 ABCA5 DHRS12 HSPH1 GTF2H3 NAXD FERMT2 ASMTL GREM2 COL1A1 ENSA CCL25 ARID4A AP3B1 ARHGAP28
BAP1 VWA7 ODR4 PTK2B ALG12 ZNF586 FOSL2 HEG1 APRT IGHM CA12 ADCYAP1 CALD1 BIRC2 CDKL3 DNAH3 PLS1 C5 CEP68 MIA2 WIPI1 NOTCH1 ALB CCR9 PKP3
APAF1 CLU DPM2 CLEC4A CCDC144A C6orf62 CCND2 ABR TRIM13 ATAD2 CACNA1D AMT ZNF91 CCNA2 BCL6 MELK

Down-regulated or lower (57):
- ACKR1 (atypical chemokine receptor 1 (Duffy blood group))
- ACTR5 (actin related protein 5)
- ADCY2 (adenylate cyclase 2)
- ALDOC (aldolase, fructose-bisphosphate C)
- ARHGAP25 (Rho GTPase activating protein 25)
- ARHGAP32 (Rho GTPase activating protein 32)
- ARID4B (AT-rich interaction domain 4B)
- ARID5B (AT-rich interaction domain 5B)
- CACNA1I (calcium voltage-gated channel subunit alpha1 I)
- CALM1 (calmodulin 1)
- CAPZA2 (capping actin protein of muscle Z-line subunit alpha 2)
- CCHCR1 (coiled-coil alpha-helical rod protein 1)
- CD3G (CD3 gamma subunit of T-cell receptor complex)
- CD4 (CD4 molecule)
- CDC14B (cell division cycle 14B)
- CFLAR (CASP8 and FADD like apoptosis regulator)
- CUL9 (cullin 9)
- DCAF11 (DDB1 and CUL4 associated factor 11)
- DCAF8 (DDB1 and CUL4 associated factor 8)
- DNAI2 (dynein axonemal intermediate chain 2)
- DSP (desmoplakin)
- EDA2R (ectodysplasin A2 receptor)
- ELK4 (ETS transcription factor ELK4)
- ENPP1 (ectonucleotide pyrophosphatase/phosphodiesterase 1)
- FGA (fibrinogen alpha chain)
- GNPAT (glyceronephosphate O-acyltransferase)
- HNRNPDL (heterogeneous nuclear ribonucleoprotein D like)
- HRH3 (histamine receptor H3)
- HS3ST1 (heparan sulfate-glucosamine 3-sulfotransferase 1)
- IL16 (interleukin 16)
- ITGA2 (integrin subunit alpha 2)
- JMJD6 (jumonji domain containing 6, arginine demethylase and lysine hydroxylase)
- KCND3 (potassium voltage-gated channel subfamily D member 3)
- LIPA (lipase A, lysosomal acid type)
- LOC100170939
- LRP10 (LDL receptor related protein 10)
- METTL4 (methyltransferase 4, N6-adenosine)
- MYCBP2 (MYC binding protein 2)
- MYO1F (myosin IF)
- NOC2L (NOC2 like nucleolar associated transcriptional repressor)
- NPEPL1 (aminopeptidase like 1)
- NQO2 (N-ribosyldihydronicotinamide:quinone dehydrogenase 2)
- NUSAP1 (nucleolar and spindle associated protein 1)
- PAN2 (poly(A) specific ribonuclease subunit PAN2)
- PDE4DIP (phosphodiesterase 4D interacting protein)
- PPP1R14B (protein phosphatase 1 regulatory inhibitor subunit 14B)
- PPP2R5B (protein phosphatase 2 regulatory subunit B'beta)
- REEP4 (receptor accessory protein 4)
- RPA1 (replication protein A1)
- RPL18 (ribosomal protein L18)
- RREB1 (ras responsive element binding protein 1)
- SESN1 (sestrin 1)
- SOX11 (SRY-box transcription factor 11)
- ST8SIA2 (ST8 alpha-N-acetyl-neuraminide alpha-2,8-sialyltransferase 2)
- TMCO1 (transmembrane and coiled-coil domains 1)
- USP14 (ubiquitin specific peptidase 14)
- ZNF148 (zinc finger protein 148)
